Screen: Increased drug resistance in A-549, M3541 (ATM inhibitor) 1 µM
Species: Homo sapiens
Database: BioGRID ORCS
Description: KO of hit genes results in increased proliferation in the presence of the drug
Cells: A-549 (Non-Small Cell Lung Adenocarcinoma Cell Line)
Setup: Drug Exposure, 19 Days, M3541 (ATM inhibitor) 1 µM
Phenotype: response to chemicals
Library: Brunello (human) (CRISPRn, knockout, Cas9)
Format: Pool, positive selection
Genes scored: 1214
Analysis: STARS
Hit criterion: Score.1 (STARS Score) >= 4.0
Study: Cai MY (2020), PMID 32075772

Hits (36):
- KRT34 (keratin 34): STARS Score 7.55
- BABAM2 (BRISC and BRCA1 A complex member 2): STARS Score 7.29
- DHRS13 (dehydrogenase/reductase 13): STARS Score 7.22
- ABRAXAS1 (abraxas 1, BRCA1 A complex subunit): STARS Score 7.02
- UIMC1 (ubiquitin interaction motif containing 1): STARS Score 6.34
- VARS1 (valyl-tRNA synthetase 1): STARS Score 5.98
- UBE2S (ubiquitin conjugating enzyme E2 S): STARS Score 5.94
- ZRSR2 (zinc finger CCCH-type, RNA binding motif and serine/arginine rich 2): STARS Score 5.58
- BABAM1 (BRISC and BRCA1 A complex member 1): STARS Score 5.37
- ERCC6L2 (ERCC excision repair 6 like 2): STARS Score 5.29
- GTSCR1 (Gilles de la Tourette syndrome chromosome region, candidate 1): STARS Score 4.95
- RBM26 (RNA binding motif protein 26): STARS Score 4.91
- FSD2 (fibronectin type III and SPRY domain containing 2): STARS Score 4.75
- SLC9A3 (solute carrier family 9 member A3): STARS Score 4.68
- SENP3 (SUMO specific peptidase 3): STARS Score 4.57
- HIKESHI (heat shock protein nuclear import factor hikeshi): STARS Score 4.47
- CSTB (cystatin B): STARS Score 4.47
- VSTM1 (V-set and transmembrane domain containing 1): STARS Score 4.45
- WRAP53 (WD repeat containing antisense to TP53): STARS Score 4.4
- ARFIP2 (ARF interacting protein 2): STARS Score 4.37
- CDH12 (cadherin 12): STARS Score 4.32
- VRK3 (VRK serine/threonine kinase 3): STARS Score 4.29
- SPNS2 (SPNS lysolipid transporter 2, sphingosine-1-phosphate): STARS Score 4.28
- AP2S1 (adaptor related protein complex 2 subunit sigma 1): STARS Score 4.22
- CCDC43 (coiled-coil domain containing 43): STARS Score 4.21
- DHRS3 (dehydrogenase/reductase 3): STARS Score 4.2
- RIF1 (replication timing regulatory factor 1): STARS Score 4.2
- ATL2 (atlastin GTPase 2): STARS Score 4.13
- PCNP (PEST proteolytic signal containing nuclear protein): STARS Score 4.11
- RASD1 (ras related dexamethasone induced 1): STARS Score 4.11
- SLFN5 (schlafen family member 5): STARS Score 4.11
- WDR87 (WD repeat domain 87): STARS Score 4.03
- ERCC6L (ERCC excision repair 6 like DNA helicase): STARS Score 4.01
- EXOC3 (exocyst complex component 3): STARS Score 4.01
- SPTBN4 (spectrin beta, non-erythrocytic 4): STARS Score 4.01
- DRG2 (developmentally regulated GTP binding protein 2): STARS Score 4.01
